Set: clozapine 2818 mouse GSE6467 sample 2464
Species: Mus musculus
Database: Enrichr library Drug Perturbations from GEO
Study: GSE6467
Set type: genes differentially expressed after treatment with a drug or compound
Resource: http://www.ncbi.nlm.nih.gov/geo/

Up-regulated or higher (246):
Shank3, Rbm15, Map3k11, Sidt2, Man1b1, Ctnnd2, Arhgap39, Fxyd1, Plekhg5, Ubqln4, Get3, Plppr2, Zmym1, Slc6a6, LOC100503721, Nfe2l1, Tyro3, Tmem184b, Tubb4a, Rnf208, Blvra, Lrrc41, Mgp, Rassf2, Pkd2,
Paip1, Sinhcaf, Med12l, Gng13, Kifc2, Dpep3, Prdm4, Midn, Oplah, Ahi1, Clstn1, Cntnap1, C1qbp, Nrgn, Mpv17l, Mrtfa, Chst10, D530037H12Rik, Svop, Lrrc1, Mapk8ip1, Tspan4, 2210419D22Rik, Bhlhe40, Maz,
Apbb1ip, Arhgdig, Atp10a, Zdhhc4, H2-T24, Nfe2l2, Sephs2, Gga1, Nhsl1, Srebf2, Pkd1, Ccnk, Supt6, Ackr3, S100a9, Rpgr, Polr2h, BC147527, Grik5, Tmem63b, Mapre3, Nenf, Nr1d1, Elovl1, Trim35,
Nploc4, Rps27rt, Foxp1, Avp, Syt3, Slc4a2, Pfn1, Spen, A330033J07Rik, Tns2, Rps14, Ripor1, Lsm2, Tmem223, S100a8, Ehd4, Ints11, Trim8, Mpp2, Ccnt1, Vat1, Usp22, Atf7ip, Kmt2e, Gm3150,
B230354K17Rik, Ofd1, Mis18a, Zfp385a, Plekha2, 2810043O03Rik, Sec61g, Pprc1, Sncb, Tent5c, Ly6h, Tbc1d24, Slc16a2, Leng8, Sipa1l2, Anapc11, Phc1, Mt2, Gpr162, Gabarap, Defa24, Tstd2, Samd4b, Entrep3, LOC676708,
Rasd2, Numbl, Clstn2, Pdgfa, Lamb2, Tab3, Nat9, Sec14l1, Klc2, Rnf167, Kcna2, Celsr3, C1qa, Pcbp4, Pabpn1, Fgfrl1, Epn1, Cyp3a44, Tomm40, LOC100504128, Tmem94, Slc7a5, Haus4, Efemp2, Palm,
Zdhhc9, Mcrip1, Polr2k, Erdr1x, Rab5c, Plpp2, Abca2, Mid1, Kmt2a, Slc9a7, Ncor2, Prkar2a, Sall2, Pcf11, Rtn4r, Idnk, Wfdc18, Myo9b, GM3601, Zmiz2, Pacs2, Rsph6a, Cabp1, Hap1, Gpc1,
Aatk, Galk1, Plxdc1, Sema6b, Nipal2, LOC100504949, Dnm1, Kcnj4, Gbp3, 2310011J03Rik, Per1, Arf5, Efnb3, Fastk, Trim39, Grin2c, Id1, Apeh, Adgrl1, Mob2, Hs6st1, Tmem267, Nrp2, Cpt1a, Slc9a1,
Zdhhc8, Med25, Psmd3, Rin1, Sycp3, Rnu7, Hivep1, Map1lc3a, Ngp, Mical2, Prr12, Pde4a, Mapt, Rac3, Synpo, Slc1a6, Hnrnpl, Wiz, Fxr2, Hormad1, Pla2g12a, Zbtb47, Rnpepl1, Fam131b, Agap1,
Ssbp4, Wnt3, Alas2, Pdlim4, Dbp, Paqr4, Exosc8, Src, Slf2, Fxyd5, Dtx3, Axl, Hes1, Arl8a, Cacna1g, Pla2g4f, Pet100, Manba, Cic, Wdr1, Hsd3b3

Down-regulated or lower (354):
Cib2, Ppp3cb, 2610005L07Rik, Klf6, Atrx, Zfp322a, Pknox2, Palmd, Dld, Kcnd3, Scly, Nfil3, Tenm4, Bcl11b, Dlg2, Clasp1, Gatad1, Suox, Mterf3, B3galt1, Fbh1, Slc39a11, Epha4, Ubxn4, Agpat3,
Tmem250, Decr2, Rbbp4, Mylip, Pars2, Otud7b, Prpf40a, Enpp4, Alkbh5, Klhl9, Plgrkt, Xpr1, Tenm1, Plcb4, Srpk2, Sppl2a, N4bp1, Parva, Gclc, Gphr, Akap9, Cntnap4, Mib1, Lcorl, Snx30,
Rnf34, Cds2, Rfxap, Evi5, Tsc22d1, Vamp1, Ncbp3, Calu, Sdf2l1, Slc23a2, Stard4, R3hcc1, Cyfip2, Wasf3, Tmem106b, Rlbp1, Plcb1, Xkr6, Kcnh7, Dipk2a, Mlst8, Slc12a5, H2-L, Rnh1, Chst11,
Amigo1, Arnt2, Polr2d, Kcnh1, Gria3, Ccsap, D9Ertd306e, Cplx2, Ppp1r12c, Cbl, Zeb2, Hccs, Terf2, Anapc1, Ttc19, Add3, Pias4, Ddhd2, Klhl24, Ankfy1, Hmces, Taf11, Abcd2, Cacna1b, Thnsl1,
Cacnb4, Glod4, Sox21, Cxcl12, Glg1, Tubg1, Med14, Gjc3, Ryk, Tspan13, Mllt1, Bmpr2, Uhmk1, Mbtps1, Gabra3, Resf1, Gria4, Mospd1, Parp2, F3, Kdm5a, Pde1a, Cap1, Myo7a, Npff,
Ttc8, Elp1, Zfp146, Elapor1, Zfp652, Hdlbp, Plekha5, Lims1, Zfp280d, Gpr180, Ar, Kars1, Efcab14, Amotl2, Acaca, Ifnar1, Nit2, Phactr1, Agl, Enc1, Pxmp4, Srp54a, Cd68, Foxp2, Rorb,
Irgm2, Add2, Hint3, Mchr1, Ptprt, Camk2a, Adgra3, Gpr88, Kti12, Tnpo2, Slc8a2, Syncrip, Ankrd33b, Coil, Serping1, Pdxk, BC002059, Cldn5, Utp6, Ssr1, Pakap, Gad2, Rhbdd1, Grk5, Impact,
Atp11c, Eif4g1, Fzd3, Retreg3, Gtf2h1, Tubb2a-ps2, Rbfox2, Thap11, A2m, Aqp4, Prcc, Lncpint, Taf12, Dhrs3, Ap2b1, Syt6, Fbxo31, Nab1, Coasy, Gm2a, Tada1, Scube1, Slc15a2, Washc4, Kcnma1,
Cabp7, Gatad2b, Tom1l2, Nup107, Tex2, Luzp1, Tdrd3, Syne1, Lrrc4, Lrfn1, Nptxr, Ltap1, Lrp6, Gnb1, Prps1l3, Cstf2, Adcy8, Chrnb2, Commd2, Ddx20, Gm7536, Zfp868, Ttyh2, Scamp2, Slc72a1,
Adarb1, Ifit2, Tenm2, Sowaha, Stat1, Sptb, Pdpk1, Extl3, Lrrtm2, Tns1, Ago2, LOC100505062, Dep1, Ncs1, Csnk1e, Pepd, Msh6, Dscam, Unc13b, Oip5os1, Camk4, Scn1a, B3galt5, Mpst, Uba5,
Ip6k1, Tnrc6b, Ugt8a, Kcna1, Slc30a6, Natd1, Bcl2l13, Ubxn8, Dnm3, Tgoln2, Chic1, Ehbp1l1, Sobp, Syt12, Rflnb, Gm9983, Cd34, Pdk3, Myef2, Pum1, Irs2, Slc10a3, Lats2, Tmod2, Fancm,
Crkl, Zfp617, Ccdc6, Dtymk, Bmal1, Grhl1, Tm7sf2, DXErtd242e, Svbp, Adgrl4, Rngtt, Btg2, Lrrc8a, Bltp2, Rnase4, Gabra2, Abcg1, Trpc5, Methig1, Zfp445, Malat1, Rarb, Fgfr3, Adar, Plxnc1,
Cntn2, Atxn7, Grin2a, Arih1, Jkamp, Diaph2, Gabrb2, Gosr2, Slc38a1, Smc1a, Foxred1, Nebl, Cx3cr1, Golim4, Pms2, Cnr1, Hira, Inhba, Snip1, Iffo2, Inpp4a, H4c3, Sdc4, Olig2, Ddx6,
Zbtb7a, Crlf3, Ppm1m, Appl1, Ppp4r1, Rhoj, Abt1, Ntrk2, Klf2, Otub1, LOC100047957, Tcl1b3, Plxdc2, Pank3, Dusp1, Snw1, Speer4f1, Nipsnap2, Spock2, Braf, Gsk3b, Nlgn1, Me2, LOC100505087, Spp1,
Map1b, Ptprc, 4921524J17Rik, Nprl3
